Gene list: BRD-K19220233_JNK-9L_MDAMB231_3_h_1.11_um
Species: Homo sapiens
Database: Harmonizome dataset LINCS L1000 CMAP Signatures of Differentially Expressed Genes for Small Molecules
Set type: small molecule perturbation
Association: gene-small molecule associations by differential expression of gene following small molecule perturbation
Measurement: gene expression by L1000 assay

Increased expression (38):
1060P11.3, ABCC3, ACTA2, AKR1B1, ATP6AP1, CALM1, CBX1, CD200, CHMP4A, CLIC5, COTL1, CPM, GPX3, GSTT1, HLA-DPA1, HOXC6, HSD17B8, KLK6, LAGE3, LIMCH1, MDFIC, MICAL2, NDN, PALLD, PEG3,
PLAT, POSTN, SEL1L3, SERPINE2, SLC39A6, SPG11, SPINT2, TFPI2, TIMP3, TMEM100, TP53I3, TSPAN12, VWA5A

Decreased expression (86):
- LPIN1 (lipin 1)
- MAFF (MAF bZIP transcription factor F)
- ACSL1 (acyl-CoA synthetase long chain family member 1)
- MTF2 (metal response element binding transcription factor 2)
- MAT2A (methionine adenosyltransferase 2A)
- SOCS1 (suppressor of cytokine signaling 1)
- IRS2 (insulin receptor substrate 2)
- ADRB2 (adrenoceptor beta 2)
- SMAD3 (SMAD family member 3)
- MED17 (mediator complex subunit 17)
- LTF (lactotransferrin)
- CEBPB (CCAAT enhancer binding protein beta)
- S100A8 (S100 calcium binding protein A8)
- CDC25A (cell division cycle 25A)
- DUSP4 (dual specificity phosphatase 4)
- ZFP36L2 (ZFP36 like 2 zinc finger CCCH-type)
- MCL1 (MCL1 apoptosis regulator, BCL2 family member)
- SOX9 (SRY-box transcription factor 9)
- FBXL12 (F-box and leucine rich repeat protein 12)
- CCNE2 (cyclin E2)
- RPP38 (ribonuclease P/MRP subunit p38)
- UTP25 (UTP25 small subunit processome component)
- FZD7 (frizzled class receptor 7)
- RGS2 (regulator of G protein signaling 2)
- CLU (clusterin)
- KDM3A (lysine demethylase 3A)
- SERPINB2 (serpin family B member 2)
- VGLL4 (vestigial like family member 4)
- RPL37A (ribosomal protein L37a)
- S100A9 (S100 calcium binding protein A9)
- PPM1D (protein phosphatase, Mg2+/Mn2+ dependent 1D)
- INSIG1 (insulin induced gene 1)
- GLUL (glutamate-ammonia ligase)
- CHI3L1 (chitinase 3 like 1)
- PIK3R1 (phosphoinositide-3-kinase regulatory subunit 1)
- CCNF (cyclin F)
- SRSF7 (serine and arginine rich splicing factor 7)
- TARP (TCR gamma alternate reading frame protein)
- ZNF394 (zinc finger protein 394)
- DNAJB1 (DnaJ heat shock protein family (Hsp40) member B1)
- DDX21 (DExD-box helicase 21)
- DYRK2 (dual specificity tyrosine phosphorylation regulated kinase 2)
- RBM15 (RNA binding motif protein 15)
- BTG1 (BTG anti-proliferation factor 1)
- CDC6 (cell division cycle 6)
- MT1X (metallothionein 1X)
- ADM (adrenomedullin)
- OSR2 (odd-skipped related transciption factor 2)
- TFAP2C (transcription factor AP-2 gamma)
- DKK1 (dickkopf Wnt signaling pathway inhibitor 1)
- MME (membrane metalloendopeptidase)
- IER2 (immediate early response 2)
- DDIT4 (DNA damage inducible transcript 4)
- ID1 (inhibitor of DNA binding 1)
- KRT5 (keratin 5)
- SGK1 (serum/glucocorticoid regulated kinase 1)
- DCLRE1C (DNA cross-link repair 1C)
- BCL6 (BCL6 transcription repressor)
- NEFM (neurofilament medium chain)
- GATA3 (GATA binding protein 3)
- NRIP1 (nuclear receptor interacting protein 1)
- POLR1C (RNA polymerase I and III subunit C)
- MMP7 (matrix metallopeptidase 7)
- TLK2 (tousled like kinase 2)
- BMP4 (bone morphogenetic protein 4)
- CNOT4 (CCR4-NOT transcription complex subunit 4)
- JUNB (JunB proto-oncogene, AP-1 transcription factor subunit)
- MYC (MYC proto-oncogene, bHLH transcription factor)
- ITGA6 (integrin subunit alpha 6)
- MAFB (MAF bZIP transcription factor B)
- CDC25B (cell division cycle 25B)
- SHOX2 (SHOX homeobox 2)
- ARL4C (ARF like GTPase 4C)
- CDC42EP4 (CDC42 effector protein 4)
- WEE1 (WEE1 G2 checkpoint kinase)
- WLS (Wnt ligand secretion mediator)
- FBXO34 (F-box protein 34)
- DUSP5 (dual specificity phosphatase 5)
- CDK5R1 (cyclin dependent kinase 5 regulatory subunit 1)
- PFKFB3 (6-phosphofructo-2-kinase/fructose-2,6-biphosphatase 3)
- DBF4 (DBF4-CDC7 kinase regulatory subunit)
- ZNF107 (zinc finger protein 107)
- ARID4B (AT-rich interaction domain 4B)
- IER3 (immediate early response 3)
- NFIL3 (nuclear factor, interleukin 3 regulated)
- IER5 (immediate early response 5)
